# CRCGN017_MCF10A.WT.HP_24H:I11

Organism: Homo sapiens
Source: Harmonizome dataset Carcinogenome Chemical Perturbation Carcinogenicity Signatures
Set type: small molecule perturbation
Association: gene-small molecule perturbation associations by differential expression of gene following small molecule perturbation
Measurement: gene expression by L1000 assay

promethazine 33.6 um perturbation at 24 h in MCF10A.WT.HP (Carcinogenome)

Increased expression (7):
- ST3GAL5 (ST3 beta-galactoside alpha-2,3-sialyltransferase 5)
- INPP4B (inositol polyphosphate-4-phosphatase type II B)
- AGR2 (anterior gradient 2, protein disulphide isomerase family member)
- FZD7 (frizzled class receptor 7)
- CENPE (centromere protein E)
- TPD52L2 (TPD52 like 2)
- EVL (Enah/Vasp-like)

Decreased expression (19):
- DERA (deoxyribose-phosphate aldolase)
- PGAM4 (phosphoglycerate mutase family member 4)
- PSMB8 (proteasome 20S subunit beta 8)
- ACAA1 (acetyl-CoA acyltransferase 1)
- WFDC2 (WAP four-disulfide core domain 2)
- NAALAD2 (N-acetylated alpha-linked acidic dipeptidase 2)
- PRR15L (proline rich 15 like)
- RUNDC3B (RUN domain containing 3B)
- PFN1 (profilin 1)
- NDUFB8 (NADH:ubiquinone oxidoreductase subunit B8)
- IL12A (interleukin 12A)
- GRIA2 (glutamate ionotropic receptor AMPA type subunit 2)
- IL2 (interleukin 2)
- SRFBP1 (serum response factor binding protein 1)
- KCND2 (potassium voltage-gated channel subfamily D member 2)
- MARCO (macrophage receptor with collagenous structure)
- LIPC (lipase C, hepatic type)
- GPR87 (G protein-coupled receptor 87)
- LOC128966570 (alpha-amylase 1B)
